# A549 TRAMETINIB 100NM 24H

Organism: Homo sapiens
Source: Enrichr library Sciplex Drug Perturbation Signatures 2025
Set type: genes differentially expressed after treatment with a drug or compound
Resource: https://jaspar.elixir.no/

Up-regulated or higher (499):
MAP4K3, ARHGAP24, ATXN1, FGG, MAPK3, PCDH9, ATP8B1, LCN2, SH3KBP1, SSH2, GBE1, MPRIP, SIL1, GPRIN3, BCL7C, MLPH, PTPDC1, RUSC2, DYNC2H1, GLIS3, MAML2, TGFBI, CEMIP2, SPIRE1, ALPK2,
SPATA6L, DAPK1, COP1, WASF2, SYNJ2, LMNB2, SIK3, SMURF1, SMURF2, DLGAP4, NINL, ANKRD33B, P2RX4, NXN, LASP1, ANXA2, GAB2, SRGAP1, COPB1, AAK1, HSPG2, KIAA0319, KLHDC10, FAM222B, IGF1R,
SPAG9, C5AR1, YPEL2, SANBR, SLC17A5, TMEM117, JAK1, NHERF1, ZNRF1, ULK1, CAV1, DSCAM, ZMYM5, FSTL3, CAMK2D, PTTG1IP, HECTD4, ZNF75A, MICU1, TKT, AREG, ALDH1A1, CTNNA1, ZNF318, PAWR,
RNF14, LAMA4, CALD1, R3HDM2, MAP2K1, KIF16B, RABGAP1L, TMOD3, N4BP2L2, AMOTL1, USP34, SYNE2, LOXL2, ATXN10, TRAM1, ERP44, WWC1, ABTB2, HMOX1, PTP4A1, ZSWIM6, NUMB, ADAM9, TPD52, MB21D2,
CLIP2, GIPC1, NDRG3, SYT1, ELMOD3, HEATR5A, DTX2, GRIN2B, SDCCAG8, SPINT2, FNBP1, TBC1D16, TNFAIP8, MVP, NEBL, LACTB2, ACYP2, ACACA, TET2, LNPK, EGFR, GPR39, IL6R, FOXN2, KIF21A,
MELTF, ANKS1B, SNTB1, KIAA0319L, FUT8, MYO1B, KIF3C, SLC7A7, RARRES1, STIM1, FRMD5, MOK, NDUFS2, TTC28, PTPRJ, ALCAM, HDHD3, ARL15, MCU, USP4, PRKN, STOM, HECTD1, SAMD4A, S100A10,
LAMB3, KLF6, STAT6, ZZEF1, CP, IDE, AHNAK, EVL, USH1C, MAPK6, ASAP1, ITFG1, UBE2H, ABHD3, EXOC6B, LRRFIP2, COL4A3, DMXL1, ARPP19, ELF3, PACS1, UGDH, KIDINS220, NR5A2, TMEM135,
SPTBN1, TCP11L1, RNF115, NT5C2, CHD3, ERO1A, SCARB1, KMT2C, NDST1, PCNX2, MSI2, SESTD1, AGAP1, BNC2, TMC5, DCDC2, DNAJC13, ZNF609, MLXIP, MUSK, AMBRA1, RPL5, CREB3L2, PRKAG2, SLC35D4,
ANXA1, CAPN2, DPH6, OSBPL9, CDC42BPB, ZKSCAN1, GRB2, HSPB1, TRIML2, PDE3A, FRK, ANXA8L1, PTK2B, SDC4, TAPBP, SP3, IQCK, FGD6, SYTL2, GMDS, FLNB, DIPK1A, TIGAR, PARD3B, FA2H,
ESYT2, PELI2, SLC2A1, ATG10, SCARB2, IL1R1, PLEKHA7, FGD4, CAMK1D, AFF1, FZR1, CNTN1, POF1B, SMAD3, RAB3B, SKAP2, FAM13A, KDM4B, SWAP70, PIK3C2A, PRR12, PTPRK, STK38, GCLM, EEA1,
ANKH, FMN1, MRPS5, SEPTIN9, RBM20, DNMT3A, ZBTB20, SUCLG2, TP63, LXN, PLCE1, ATF7IP, MBNL1, PICALM, AUTS2, TTC7A, GPRC5B, B4GALT1, EPB41L4A, GPC6, PPP1R21, MYO9A, BCAR3, MYOF, ZFYVE1,
UTY, SUSD6, AATF, TRAM2, KLF7, MYH9, HDAC9, BAZ2B, DPYD, ANKRD29, VGLL4, RNF43, ABCC4, PIGT, UBR3, VEZT, MITF, CA12, FMNL2, TRAK1, ROCK2, SERPINE1, MYO1E, NPEPPS, PTGR1,
CLSTN1, MMAB, NKAIN3, CLIP1, PRKAR2A, TBC1D2, MLLT10, COL4A4, TANC2, TXNRD1, SMIM14, SCD, RAB10, CAVIN1, SEPTIN6, BLVRB, PDE4D, MAP4, ADAM10, FGB, USP54, USP9X, MGST1, UBAP1, MIB1,
ZNF644, HECW1, PDGFD, ARHGAP17, DSPP, COL5A2, DENND11, ADNP, HNF1A, CELF1, PARP4, NCOA1, AGPAT3, TIMP2, HKDC1, ANXA4, STAT3, GALM, HERC4, TSKU, MRTFA, DIAPH2, PFKFB3, PALLD, H6PD,
IMMP2L, CTIF, ADAM17, SCN9A, EPC1, CHFR, B4GALT5, PRKAR1B, CHORDC1, GALNT12, UBAP2, MEGF9, ST3GAL3, PLIN3, SLC44A1, KRT18, CILK1, GCNT2, ARHGAP9, LCLAT1, IL6ST, EPB41, NRAS, SPATS2L, PPP3CA,
CDK6, LGSN, DNAAF9, NR3C1, RASGRP3, DENND5A, EIF4G3, KIF1B, PRDM2, APBB2, NRP1, RERG, ABHD12, BMPR2, CHD6, SRPK2, RBM47, RHPN2, CCDC80, MAP7, TRIO, LLGL2, MICAL3, DYRK1A, MAST2,
HSD17B14, PAIP1, PLPP1, PHLDB2, AOPEP, RBPMS, SSBP2, BASP1, HDAC8, ANKRD6, TAGLN2, ATP6V0A1, AGFG1, RASEF, AP1S3, GPRC5A, KRT7, HIPK3, PPP1R12B, PDS5A, TMEM181, AKAP12, SLC22A3, NBEAL1, ZNF655,
PDZD8, MRTFB, SH3RF2, AHNAK2, ARHGEF12, GAS2, CRIM1, AKAP13, SLC38A1, HPGD, NCKAP5, PPP2R2C, ARHGAP42, CDR2, TNS3, ZNF236, ARRB1, EPB41L1, BAZ1A, SLC41A2, KLHL5, ANKRD27, NLK, PHLPP1, PYGO1,
CFH, PPP1R12A, DENND4C, HEATR5B, CDA, ARHGAP5, CCM2, MGLL, AGTPBP1, PIKFYVE, TGFB2, EEPD1, NEDD4L, PPARA, LARS2, ACTN4, DCAF6, SFTPA2, KDM2A, DHRS3, STRN3, EPS8L2, TMCC1, MLLT3, GPLD1,
PARD3, ZNF367, LMBR1, ZNF251, CARMIL1, OPHN1, PRKCSH, ENAH, TLK2, EEIG1, SIPA1L1, ASXL2, WIPF1, ABLIM1, BCAS1, GIT2, NBEA, DSTN, CTSD, ENTREP2, LRRC23, HAVCR1, LHFPL2, PARD6B

Down-regulated or lower (500):
ABCC1, ABCC2, ABCC3, ABTB3, ACER3, ACLY, ACSL3, ACTG1, AFG2A, AGO2, AGR2, AK1, AKR1B10, AKR1C3, ALDH3A1, ANK3, ANKIB1, ANTXR1, AP3B1, APP, ARF4, ARHGAP18, ARHGAP26, ARHGDIA, ARHGEF28,
ARID1B, ARID2, ARPC2, ASPH, ASPM, ATAD2, ATAD5, ATM, ATP1A4, ATP1B1, ATP2B1, ATXN2, BCL2L1, BICD1, BIRC6, BLTP2, BMPR1B, BRCA1, BSG, CABIN1, CACNA1D, CACNA2D1, CALR, CALU, CANX,
CAPNS1, CAPRIN1, CBX5, CCAR1, CCND1, CCND3, CCNI, CD151, CD44, CDC42BPA, CDK13, CDK5RAP2, CEACAM6, CENPF, CENPP, CHD1, CHD4, CHST11, CKAP4, CLDN2, CNKSR2, CNTNAP3B, COA1, COL4A5, COX8A,
CPEB4, CPNE8, CPPED1, CSE1L, CSGALNACT1, CSNK2A2, CSPP1, CUX1, CYB5B, CYP24A1, CYRIB, DCAF7, DDX46, DDX52, DENND1A, DENND5B, DHDDS, DIAPH1, DMXL2, DNAJC10, DNAJC5, DNM1, DOCK5, DST, DTNB,
DUSP16, DUSP4, ECT2, EEF1D, EEF2, EFNA5, EGLN1, EHBP1, EIF4G1, EIF5AL1, ELMO1, ELOVL6, EML4, ENO1, ENSA, EPAS1, EPHX1, EPS8, ERC2, ERRFI1, ETF1, ETFA, ETNK1, EVA1C, EXT1,
FADS2, FAM107B, FANCC, FBXL17, FBXO11, FCGBP, FGFR1, FILIP1, FN1, FNDC3B, FOSL1, FOXK1, FOXK2, FRMD3, FTH1, FTL, FUS, GALNT10, GALNT15, GANAB, GAPDH, GART, GLG1, GLI2, GNAQ,
GNPDA1, GOLGA4, GPCPD1, GRAMD1A, GRAMD1B, GSE1, GSPT1, GSR, HEATR1, HIP1, HIPK2, HM13, HNRNPC, HNRNPR, HNRNPUL1, HSP90AA1, HSP90B1, HSPA5, HSPA9, HSPD1, HUWE1, IARS1, IBTK, IFT81, IGF2BP3,
IGFBP4, IGSF11, INO80, INPP4B, INTS7, IPO7, IQGAP2, IRS2, ITGA3, ITGB5, JUP, KANK1, KANSL1, KCNT2, KDELR1, KHDRBS1, KHSRP, KIF13B, KIF18B, KIF4A, KIFC3, KLF5, KMT2A, KPNB1, KYNU,
LAMB1, LAPTM4B, LARGE1, LDHA, LDHB, LDLR, LGR4, LIMCH1, LIPH, LOC112694756, LPGAT1, LPP, LRP10, LRP5, LRP6, LRPPRC, LSM14A, MAML3, MAP3K14, MAP4K4, MARK3, MCM4, MCM8, MDM2, MED13L,
METTL16, MGST3, MIS18BP1, MKI67, MMS22L, MORC4, MORF4L1, MPZL1, MRPL13, MTCL1, MTHFD1L, MTUS1, MUC5AC, MUC5B, MYO10, MYO19, NAP1L1, NBAS, NCAPD2, NCAPG2, NCOA3, NCOA7, NCOR1, NDUFAF6, NEDD9,
NETO2, NF1, NFAT5, NFE2L2, NFIA, NFIB, NHSL1, NIN, NIPBL, NOP58, NOSTRIN, NPAS2, NQO1, NR1D2, NR4A1, NR4A2, NRCAM, NRG1, NSD2, NUCKS1, NUP107, NUP160, OLA1, OPA3, OSBPL3,
P3H4, P4HB, PA2G4, PABPC1, PAFAH1B1, PAPPA, PAQR5, PCDHB16, PCSK5, PDE10A, PDE4B, PDE7B, PDIA3, PDIA6, PDK4, PDLIM5, PEAK1, PFN1, PHF14, PHGDH, PHIP, PI4KA, PITPNA, PKM, PKN2,
PKP4, PLA2G4A, PLAUR, PLCB1, PLD5, PLEC, PLEKHA5, PMEPA1, PNPT1, POC1B, POLA1, POLR2A, PON2, PPARG, PPIB, PPP2R5C, PRAG1, PRC1, PREPL, PRKCA, PRKD2, PRKDC, PROCR, PRR11, PRRC2C,
PSMD1, PSMD11, PTPN12, PUM2, PUS7, RAB1A, RACK1, RAD21, RAD51B, RAP1B, RAP1GAP2, RASAL2, RBFOX3, RBL1, RBM39, RBM6, REEP3, RERE, RFWD3, RFX7, RGS17, RHBDD1, RHOBTB1, RIN2, RNF145,
RNF213, RNPS1, RORA, RPH3AL, RPL15, RPL18, RPL19, RPL23A, RPL28, RPL30, RPL32, RPL35, RPL4, RPL7A, RPLP2, RPS11, RPS12, RPS16, RPS19, RPS3, RPS5, RPS6, RPS6KA3, RPS7, RPS8,
RPSA, RPTOR, RRBP1, RRM1, RSL1D1, RSPO3, RUFY1, SAMD4B, SBNO1, SCFD2, SDC1, SEC23IP, SENP6, SERPINA2, SET, SETBP1, SH3PXD2A, SH3RF1, SHANK2, SHLD1, SIN3A, SIPA1L3, SLC12A2, SLC1A5, SLC23A1,
SLC25A21, SLC2A13, SLC35B4, SLC35F3, SLC38A2, SLC39A11, SLC7A11, SLTM, SLX4IP, SMAD2, SMCHD1, SMOX, SMYD3, SNAP25, SNRNP200, SNRPB, SPRED2, SRRM2, SSR2, ST3GAL5, ST6GAL2, SUPT16H, TACC1, TACC2, TAF1,
TAF15, TASOR2, TBC1D14, TBC1D8, TCERG1, TCF12, TCF7L2, TENT2, TFDP2, TFPI, TGFB1, TGFBR2, TGOLN2, THADA, THOC2, THSD4, THSD7A, TM4SF1, TMBIM6, TMTC2, TNFRSF10B, TNFRSF1A, TNPO1, TNPO3, TNRC18,
TNRC6B, TNS4, TOP1, TOP2A, TPI1, TPM3, TPM4, TPR, TPX2, TRAP1, TRAPPC9, TRIM28, TSPAN14, TTC19, TTLL10, TUBA1B, TUBB, TUBB4B, TUBGCP5, TXN2, UBA2, UBASH3B, UBE2O, UBL4A, UCK2,
UIMC1, UNC13A, USP14, USP24, VCAN, VPS54, VPS72, VTI1A, WAC, WDFY3, WDHD1, WDR35, WWTR1, XIAP, XPO1, XPR1, XRCC5, YWHAE, ZEB1, ZFC3H1, ZFR, ZNF518A, ZNF638, ZNRF3, ZRANB3
